Set: BRD-K92571446_WZ-3105_HCC515_24_h_3.33_um
Species: Homo sapiens
Database: Harmonizome dataset LINCS L1000 CMAP Signatures of Differentially Expressed Genes for Small Molecules
Set type: small molecule perturbation
Association: gene-small molecule associations by differential expression of gene following small molecule perturbation
Measurement: gene expression by L1000 assay

Increased expression (145):
IL13RA1, LAMP3, EIF5A, CCN2, HSP90B1, NPC2, GPNMB, CFB, CD44, UCP2, CYBB, CAPG, SULF1, ASPN, CHI3L1, CPE, PFN2, ZNF91, RGS5, WASF3, CST3, MAFB, LAMP1, CCL19, ACKR3,
IFI6, C6orf62, AP3S1, MMP9, LAMP2, DDX17, TCF4, SCPEP1, GPX3, 1060P11.3, ATP6AP1, SAT1, CD48, MEIS2, IGFBP7, TRA2A, CTSS, CLU, RIOK3, COL18A1, ATP6V1D, GADD45B, IL7R, EGR1, ISG15,
AQP1, VDAC1, SELENOP, BBLN, MXRA5, PCP4, CDKN1C, GLUL, GOLGA8A, CCN1, HIP1, SOD2, SLC39A6, PLD3, ABCA1, SERPINA1, XIST, MAN1A1, CES1, SDC2, ESR1, TMSB15A, PROS1, MEIS1, GPR137B,
TPP1, SCARB2, ALCAM, ADH1B, KLHL24, ATF3, TMEM158, RHOQ, IFITM1, IFI30, CILP, RSRP1, ANKRD36B, TIMP3, THY1, TYROBP, ID4, CRTAP, MME, SERPINF1, HACD3, CAMK2N1, CCL20, HEY1, SOX4,
APBB2, GOLGA8B, CRABP2, ICAM1, CXCL10, SPARCL1, FOSB, CADM1, ANGPTL2, IDS, TUSC3, ENPP2, SEL1L3, CPB1, CTSB, STC1, MFAP5, IGF1, SFTPC, HES1, MXRA7, MAN2B1, H1-2, CCL5, MAN2B2,
MFAP2, A2M, ALDH5A1, FHL1, VEGFA, PLTP, RBP1, APOD, PSAP, GUCY1B1, TSPAN7, ALB, ASAH1, APLP2, FOS, SPON2, IGFBP3, EPHX1, GRB14, WIF1

Decreased expression (70):
KRT7, TOP2A, KDM5D, TMEM97, NMI, CDCA4, CSTF1, G3BP2, GABRP, PRC1, CDC20, HSPA8, NEDD9, PCNA, MED1, NOL11, PDE4B, PTPRK, TFF1, RGS2, RAE1, JADE2, H2AX, USP1, S100P,
MYBPC1, KRT15, CEBPZ, AURKA, CCNA2, HMGB2, CDC42EP4, KRT18, PUF60, CLTC, SUV39H1, DLGAP5, NR2F2, CAST, NOP56, POLE2, XBP1, SRGN, ATP1B1, IRS2, PPP3CA, IGFBP4, TGFBR2, KRT19, FCGBP,
TCN1, AGR2, EIF1AY, IVNS1ABP, IMP3, RARRES1, TYMS, MRPL12, LSM6, TSPAN8, CANT1, EAPP, CSE1L, HOXB7, SLC38A2, SPINK1, TRIP6, DDX3Y, TRAPPC3, RPS4Y1
